# 4-Aminobenzohydrazide

Organism: Homo sapiens
Source: Enrichr library Proteomics Drug Atlas 2023
Set type: proteins whose abundance changes after treatment with a compound
Resource: https://www.nature.com/articles/s41587-022-01539-0

Up-regulated or higher (145):
AAMDC ABCB1 ABLIM1 ACAD8 ADAT1 AEN AIMP2 ANXA2 ARHGAP42 ARHGEF4 ATP5F1A ATP6V0D1 ATXN3 AUNIP BCL2L12 BCL2L2 BET1 CAPN15 CAPZA2 CCAR2 CCDC167 CCSER2 CD59 CDC25A CDC42SE2
CDK11A CEP44 CLK4 CMIP CNEP1R1 COPS4 COQ7 COX7A2 CRY1 CSDE1 CTCF CTNND2 DDT DESI1 DHX9 DMD DOHH DR1 DSTN EEF1A1 EHMT2 EIF3K EIF5B ELF2 ENTPD5
EPB41L4B EXO1 F13A1 F2 FAM120B FAM171A1 FAM234B FANCE FBXL2 FBXL3 FEN1 FERMT1 FOXO1 GJC1 GORAB HBS1L HNRNPA1 HSPA1L HSPA9 INO80B ITGB1BP1 KCTD13 KDM2B KDM6B LAMTOR1
LEMD3 LENG9 LMNB2 LTN1 LUC7L3 MAEA MAGEE1 MALSU1 MINDY4 MPDU1 MYL6 NME6 OTULIN PDCD11 PDIK1L PFN2 PGLS PML PNPT1 POMP PRDX1 PRDX3 PROSER3 PSMG4 PUM1
PWP1 PWP2 RACK1 RBM18 RGP1 RHBDD1 RNF113A RPL10 RPL13A RPL5 RPLP1 RPS3 RSAD1 RTN4RL2 RUVBL2 SEL1L3 SEMA4D SERF2 SHANK2 SLC12A8 SLC25A52 SMTN SNRPA1 SPPL2A SPPL3
STARD3NL SUMO2 SUPT4H1 TIGD5 TMEM200A TMPO TRAPPC8 TRIP12 TRIT1 TRPM7 TXNL1 TXNL4B UBAP1 UBC UCHL3 WDR19 XRCC3 ZCCHC24 ZKSCAN2 ZNF511

Down-regulated or lower (146):
PTMS, TMEM184B, RAB38, ZFYVE21, UBE2E2, KCTD21, BORCS6, CCDC57, MYO1D, ZNF652, ANTXR2, AK2, KIAA1217, TAF15, TRIB3, BRD7, SURF1, RAD52, TSPAN9, DNAH5, FBXO46, ENPP5, GTF2A1, PRKD2, ZSCAN31,
BAIAP2, GIGYF1, TRIM56, WIZ, ATXN1L, ARHGEF40, ABCC9, TSSC4, TRIM39, NAA80, TVP23C, PON3, NES, FRAS1, USP13, ITPR3, GNA11, NHLRC3, GATAD1, RCAN3, KMT2B, SLC41A2, MKS1, SGSM1, GPR180,
ZNF611, LATS2, ADGRL1, TSC22D1, TPM1, TANC2, MYH7B, TPM4, SLC71A2, ROBO3, NFE2L2, MICB, SIVA1, GALNT10, TMC6, UBXN7, TXNDC9, KDM5B, PFKFB1, IFI30, TTC7B, SLC20A1, ZGRF1, DCAF5, TAB2,
GAB1, ABL1, NPNT, TEN1, RNF170, ZNF428, ZNF250, MTMR8, BAG3, POLR3B, BICRAL, LTA4H, SMCHD1, FAAH, VWA3B, TCHP, EHF, SSR1, MEX3C, PYGO2, ZSCAN20, ANP32A, SUGCT, SNRPD3, RGN,
VPS54, ENPP1, ABHD15, TSR2, SNPH, BCORL1, NAV3, FUBP1, MLX, MED10, NCBP2AS2, SLFN5, NFIX, GPRC5C, PLAU, RNF130, PLEKHA2, ZNF655, TYRO3, CDC25B, PPIE, GEMIN8, PCDH1, TCF7, HNRNPC,
ARID3A, PALM3, HSPE1, CAMKK1, GPATCH3, G2E3, MLXIPL, FGFBP1, PCMTD1, SNTA1, ANGPTL4, TMC4, NPRL2, MIIP, PRR14, KRTCAP3, KLHL8, DAAM1, TPP1, PDP2, OSTF1
